Gene set: FERMT1
Species: Homo sapiens
Database: Harmonizome dataset LINCS L1000 CMAP CRISPR Knockout Consensus Signatures
Description: fermitin family member 1. This gene encodes a member of the fermitin family, and contains a FERM domain and a pleckstrin homology domain. The encoded protein is involved in integrin signaling and linkage of the actin cytoskeleton to the extracellular matrix. Mutations in this gene have been linked to Kindler syndrome. [provided by RefSeq, Dec 2009] (NCBI Entrez Gene Database, 55612)
Link: https://ncbi.nlm.nih.gov/gene/55612
Set type: gene perturbation
Association: gene-gene associations by differential expression of gene A following perturbation of gene B
Measurement: gene expression by L1000 assay

Increased expression (249):
PCNA MAGEA3 DLK1 WT1 IKBKE STK10 THBS1 NLRP2 ABCC4 PLXNC1 SNAI2 PADI2 TSEN2 LAPTM4B SAMSN1 GUCY2C PDGFRA MUC16 TXNDC9 PBX1 TRIM14 PDGFC COL4A5 SLC26A2 APOBEC3B
CLC JCHAIN TFAP2C AKR7A2 FST CD48 MB DKK3 RPS6KA5 IARS2 HMMR LRRC17 RMI1 MARCKS GATM PLAGL1 ROBO1 RGS10 PHTF2 EVI2A EXTL2 AMIGO2 OXCT1 SUCLG2 GINS1
RGS1 PRIM1 NPTX2 NANOG NQO1 SATB2 F2R UGT2B17 SKP2 PIGB C2CD5 NEK2 NSG1 PRKACB HMGCS2 DLGAP5 DSE MANSC1 MAGEA12 H2BC12 HNMT HAL TMX1 GGH RTN2
TNNT1 NSL1 SRP9 GAS1 CRABP1 FBN1 COX7B CD58 PDZD2 GOLGA8A COMMD8 ADAMDEC1 SORL1 DCPH1 TCEAL9 DPYD CD86 CDH11 SEMA3C ENC1 PLK1 TBC1D4 SLPI DCUN1D4 NPM3
COL3A1 NACC2 OXTR CNIH1 DDX11 ADORA2B SFRP1 ARID4A BEX3 ITPRID2 CSRP3 CP LIMS1 CLEC7A ATXN1 SNX7 COL10A1 COL1A2 POLE2 PCSK6 NDUFB5 MYBL1 SMYD2 SLC26A3 BUB1
PON2 COQ2 ACTR3 CYCS C1GALT1C1 FXYD3 ERLIN2 CLEC11A KAZN SNX5 PTCH1 ITGA4 TNFSF4 THY1 PSIP1 TMEM38B SLC25A12 COLEC11 AURKA ST6GALNAC5 HPF1 HEPH BIRC2 SERPINE2 COL5A1
SUB1 ZBTB20 MMD ZNF589 CCNA2 TSNAX SEPHS1 SH3BGRL BIRC5 AASDHPPT C1orf115 SLC23A2 GINS2 PRR5L CDC7 TEX10 HMGB3 POGLUT2 CTSC CALD1 TCF21 PLAT TMEM230 S100PBP ELOVL6
HSD17B2 HSDL2 KIF20A LGALS1 TMEM45A PSRC1 IFITM2 NUP210 CD300A TARDBP DOCK10 MRPL48 RIN2 KIF18B PDGFD PSMD10 ITGB3BP SLC25A24 CENPF ATP5MJ MRPS2 RPIA MORF4L1 CBR3 TYRP1
GUSBP3 COL11A1 SLC25A11 BRCA1 GALNT3 TMX4 SMARCA2 SNRPB ARB2A SPON1 DOCK4 CREB3L1 SGCE BTBD1 IGSF6 GREM1 DDIT3 TNFRSF17 CDC42EP3 PDE8A ACTL6A ARPC5 NIPSNAP2 IGF2BP3 TMEM14B
TSPAN6 SPARC OTULINL ZWINT PRDX3 WIPF1 TMEM14A THYN1 CAPZA2 FPGT FANCL SMARCD3 PCYOX1L APIP BMPR1A RNF167 MICU2 PEG3 KRT23 BTBD3 ARFIP1 NUCKS1 TSPAN4 SLC35E2B

Decreased expression (249):
AQP1, DEPP1, G0S2, STC1, GLUL, HSPB8, KRT14, ADIRF, ACKR1, KRT19, NDRG1, APOD, GPX3, RGS5, YBX3, TUBB2A, CRYAB, BEX1, ISG20, RHOB, FHL1, CD9, EGR1, CA2, FABP4,
IGFBP6, UCHL1, BTG2, MAOA, MGP, HMOX1, VWF, HLA-B, NEFM, DYNLL1, MDM2, BHMT2, AKAP8L, TUBB2B, IGFBP5, AHNAK2, TGM2, PPL, BTG1, PLVAP, KCNJ16, TFF1, S100A10, FOSL2, RNF128,
AKR1C3, LAMB3, PLPP3, ATF3, ADAMTS1, GADD45A, ARG2, GPRC5A, FRS2, BCR, GEM, NOTCH3, GABARAPL1, UGDH, SERPINB2, TRIM29, STC2, CSRP2, CD74, AQP3, STK39, SALL1, CDKN1A, DDAH2, TGFA,
ANGPTL4, SERPING1, NRCAM, CSNK1E, RBMS1, THBD, JAK1, IFI27, DMTF1, KLF6, DHDDS, SLCO2A1, MMP3, TENT5A, KLF7, TIMP3, EZR, DSP, ZFP36L2, SNAP25, SELE, ZMIZ1, CPE, GRN, COCH,
SPRED2, SH3BGRL3, COXFA4L2, P4HA2, MEOX2, SC5D, NEU1, PMAIP1, TCN1, PROM1, CPM, KHDRBS3, ELN, AKR1C2, AGT, CCNG2, ALDH8A1, HLX, VPREB3, SLC14A1, SLC2A1, TBC1D1, PCOLCE2, PDZK1, PLTP,
NSDHL, TCL1A, INSR, POLR2D, PKP1, RNF10, ZNF423, R3HDM4, SPRY1, CALCA, TMEM176B, CFD, CD93, MAOB, SDC4, NMB, ADM, REG1A, DHRS3, KRT13, THBS4, ID3, SOX4, ALDH1A1, ABCB1,
TUFT1, PLA2G2A, HSPB1, SH3TC1, VPREB1, KRT16, PDLIM4, SERPINA3, SERPINB1, MALL, STOM, TNS1, SEC62, KRT15, RND3, KCNJ8, SCRG1, ACSL1, TGIF1, RRAGC, SPARCL1, CARMIL1, DNAJB1, CHRDL1, MAN1A1,
SYNE3, SYT1, PERP, RASA4, CNPY3, AOC3, BMP2, ECM1, KRT6A, MAP4K4, CMAHP, YWHAH, ITGA7, PTK2, PTPRE, ID1, CLIC2, RUNX1, TMPRSS11E, ITGB4, SORBS1, MET, RGS13, CCDC86, CLCN4,
IRS1, ELL2, CLDN5, CD34, TSPAN7, SPAG9, MKNK2, ITIH5, SLC18A1, AZGP1, DYRK3, BACH2, FADS3, RAMP3, KLHL24, TTC39A, PCDH9, KBTBD11, UBE2L6, TSPYL5, PRKD2, PTGER4, COLGALT2, A2M, ZHX2,
CTSE, SV2B, ITGA5, SORBS3, AREG, APOL2, ACVR1B, HEBP2, PPP1R15A, SEMA3B, APOL1, CTSG, APOLD1, GRWD1, PPP1R1A, HBEGF, PRSS8, SEC14L2, KLF2, GAB2, RAPGEF5, LTF, DNAJB2, LAMP3
